EXT2
Homo sapiens, CM4AI KOLF21J CRISPRi Gene Perturbation Atlas, Harmonizome

Up-regulated genes (235):
NANOGNB, HMGCS2, CIAPIN1, DHRS9, TMSB4X, CYP26C1, WNT8B, FOXQ1, SCFD2, CNKSR1, DOK2, LRRC73, UBE2U, CHRM4, NLGN1, YWHAZ, ANXA8, JOSD1, TRIM60, ADAMTSL5, GRXCR2, GJB4, SCG2, GRIA4, SPRR2A,
RUNDC1, TLR7, XPR1, TEKT5, GLMN, NDUFA12, CFAP107, SBK3, HEPHL1, TMEM156, CCDC122, GPR83, INHBB, AQP7B, PPEF2, OR9Q1, MORN5, NMBR, LCN1, MUC5B, KCNE4, NKX6-2, CFAP276, CAPN14, PRR4,
SLC35G5, EGR3, GRP, FAT3, ADH1A, PRAG1, AMHR2, EXOC1L, ITGB6, FGL1, CRHBP, GCN1, LILRB4, DMTN, CD63, SLC18A1, TCP11X2, KCND2, ARHGAP24, JAML, PCDHA2, EVA1A, AWAT2, TTR, KRT4,
ZRSR2, EVPLL, NPIPB8, BICC1, H3C2, ANKRD34A, CABP4, IGLL1, NKX6-3, ZNF575, DAO, PLCH2, H2BC26, CHRNA10, TMEM100, SACK1A, DPY19L2, ATP2B3, SERPINB5, MRGPRX3, DERA, TMEM89, SH2D1B, MBD3L3, FGFBP2,
PADI1, CEACAM8, SERTM2, TBX2, SMCO4, SPRR1B, CFHR3, SLC28A3, CST4, SNORC, SLC35G6, LY96, MYH7B, WFDC6, ASZ1, OR51B5, HOOK3, SIX6, GCGR, GNLY, TECTB, GTSF1, TCF23, RSAD1, AKNAD1,
RAB17, DOK7, GP1BB, LGI1, GATA6, CPA2, TAS2R13, C9, DHRS7B, NR2F1, C5orf52, TMEM72, CDCP2, SYCE1L, GAL, FGF13, SIGLEC15, PTCHD4, C1S, ADGRL3, TRIM42, SSR2, CD34, SPATS2L, KLHL1,
ORM2, C1orf232, VWA3B, GSK3B, C18orf63, SLC29A2, SH3TC1, POM121, DEXI, MYL12B, ANP32B, IFITM2, SRGN, PLGLB1, UST, CACNG1, SLC5A7, TPM4, PROP1, C1orf105, SMIM39, TAB2, OR51M1, PTPRO, ITGB7,
H2AC19, COLEC10, ERICH6B, ABRACL, C1orf87, MAP3K1, SSBP2, C6orf89, NTS, DUSP6, DIO3, GNGT1, DAP3, CD300LF, TNFSF12, MAP2K1, FLNA, APH1B, H3C8, PPFIA3, SPI1, PRF1, PGAP6, OR2AJ1, SEPTIN11,
GSTM5, SLC17A3, PEAR1, TICAM2, GYPA, CRYGA, CFAP45, RTL9, ASTL, LPGAT1, ZBED6, SLC36A3, CWF19L2, ZNF154, NMUR1, SBSN, OR2J2, ABCC1, AKR1B10, KCNJ1, UNC45B, FAM153A, SLC47A2, ZC2HC1B, TIMM50,
IRF8, HLA-DQA1, SLC17A8, CYP39A1, RAX2, FANCC, ITGB1, DMRTA2, LRIG2, SPDEF
